Gene list: MGS713 Murine age10wk heart frataxin KO v WT GSE31208
Species: Mus musculus
Database: Enrichr library SysMyo Muscle Gene Sets
Study: GSE31208
Set type: genes differentially expressed in disease samples or models against controls
Resource: http://sys-myo.rhcloud.com/

Up-regulated or higher (150):
2410006H16Rik, Abi3bp, Acox2, Acta1, Adam19, Adss1, Ahnak2, Akr1b7, Aldh18a1, Arfgap3, Asns, Aspscr1, Atf4, Atp6v1h, BC022687, Ccn1, Ccn2, Ccn5, Cd68, Cfh, Chac1, Chi3l1, Cilp, Cirbp, Cnksr1,
Cnksr3, Col1a1, Col1a2, Col3a1, Col5a2, Col8a1, Comp, Cpeb1, Crlf1, Cthrc1, Cyb5r1, Ddah1, Ddit3, Dlg2, Dmxl2, Dpysl3, E230013L22Rik, Efhd2, Eif4ebp1, Eln, Ereg, Ero1a, Fbn1, Fbxl4, Fgf6,
Fhl1, Frzb, Fstl1, Galns, Gars1, Gas2l3, Gask1b, Gdf15, Gm13889, Gpm6b, Gpr39, Grin2c, Grpel2, H19, Haus8, Hbegf, Hif1a, Hmox1, Id4, Igfbp7, Itgbl1, Kctd6, Lcn2, Lgals3, Lox,
Loxl2, Lpar1, Ltbp2, Lypd6b, Maoa, Me2, Mfap4, Mfap5, Mical1, Mpeg1, Mthfd1l, Mthfd2, Myh7, Myo7a, Myoc, Neat1, Niban1, Nln, Nmrk2, Myc, Nox4, Nppb, Nr4a1, Nupr1, Otub2,
P3h2, Pabir2, Pamr1, Parp4, Pla2g4a, Plcd3, Plcxd2, Plk2, Plvap, Pmm1, Polr3g, Postn, Ppp1r15a, Prkab2, Prkar1a, Prss23, Psat1, Pycr1, Rdh11, Sars1, Serpina3n, Sfrp1, Sfrp2, Sgpl1, Shb,
Shisa4, Slc1a4, Slc7a3, Snhg5, Sprr1a, Srpx, Srpx2, Srxn1, Stbd1, Svep1, Tgfb2, Thbs1, Thbs4, Timp1, Tmbim1, Tmem45a, Tnfrsf12a, Trib3, Trit1, Tspan17, Ttc39b, Uchl1, Vsig4, Wdr75, Zfp52
